Gene set: BRD-K15563106_-666_MCF7_24.0_h_177.6_um
Species: Homo sapiens
Database: Harmonizome dataset LINCS L1000 CMAP Signatures of Differentially Expressed Genes for Small Molecules
Set type: small molecule perturbation
Association: gene-small molecule associations by differential expression of gene following small molecule perturbation
Measurement: gene expression by L1000 assay

Increased expression (93):
1060P11.3, AARS1, ADGRG2, AKR1B10, ARHGEF2, ASNS, ASS1, ATF3, ATF4, CADM1, CAPN2, CARS1, CBS, CCPG1, CD55, CEBPG, CHAC1, COMP, CREB3L2, CTH, DDIT3, DDIT4, DNAJC10, DSP, DUSP4,
DUSP5, EIF4EBP1, EPAS1, EPHX1, FHL2, FKBP11, FRY, GAA, GADD45A, GARS1, GRB10, HMOX1, HSPA13, IARS1, IFI27, IFRD1, IL32, JUN, KAZN, KLF4, LARP6, LCN2, MARS1, MYC, NEAT1,
NFIL3, NUCB2, NUPR1, P4HTM, PCK2, PDIA4, PHGDH, PMAIP1, PPP1R15A, PRAF2, PSAT1, PYCR1, RARRES1, RCN1, RELB, RPS6KA2, SARS1, SAT1, SEL1L3, SERINC5, SH3YL1, SHMT2, SLC1A4, SLC3A2, SLC7A11,
SNAI2, SRGN, STAT1, STC2, TARBP1, TES, TRIB3, TRIM16, TSKU, TXNRD1, UPP1, VEGFA, WARS1, WDR45, WIPI1, XPOT, YARS1, ZNF91

Decreased expression (34):
DBI, SPDEF, CCNA2, RRM2, MYBL2, OXTR, HPGD, BBOX1, TCF4, SLC25A14, ZWINT, EPHA4, GHR, GSTM3, CDKN1C, C7, ATAD2, GINS1, MATN2, PTGER3, EFNB2, ATF5, CDK1, SNRNP25, TOP2A,
KANK2, DLGAP5, GPER1, TYMS, STMN1, FASN, SPON1, BIRC5, H2AX
